# Tretinoin-7 mg/kg in Corn Oil-Rat-Liver-1d

Organism: Rattus norvegicus
Source: Enrichr library DrugMatrix
Set type: genes differentially expressed in rat or human cells and tissues after a compound
Resource: https://ntp.niehs.nih.gov/drugmatrix/

Up-regulated or higher (259):
Aadac, Abcb6, Acad8, Acadl, Acadvl, Acox2, Adh1c, Adi1, Adra2b, Agt, Agxt2, Akap4, Akr1c14, Alas2, Aldh3a2, Aldh6a1, Anapc5, Ankrd46, Aox1, Apcs, Apoa2, Apoa5, Apoe, Arg1, As3mt,
Asgr1, Aspg, Atp5f1a, Atp5f1d, Atp5mf, Atp6v1c1, Bkgd, Bnip3l, Bri3, Bsg, Btf3, C13h1orf115, C1qa, C1s, C2, C3, C4bpa, C4bpb, C9, C9h2orf69, Cand1, Canx, Cbr4, Ccdc167, Ccl6,
Cd302, Cd99l2, Cdc50a, Cebpa, Cela1, Cib2, Clu, Cmpk1, Cops9, Cox14, Cp, Creld2, Csrp1, Cstb, Ctla2a, Cxcl1, Cyp26b1, Cyp2c22, Cyp2c6, Cyp3a18, Cyp3a9, Cyp7a1, Dmgdh, Dnajc15, Dnpep,
Dpys, Eci3, Eef1b2, Ei24, Eif5, Emc3, Erlin1, Fbp1, Fmo1, Fmo5, Fth1, Furin, Gc, Gcgr, Gch1, Gchfr, Gck, Gdf15, Gnmt, Grpel1, Guk1, Hadh, Hao2, Herpud1, Hmgn1,
Hnrnpm, Hprt1, Hrg, Hsd17b6, HSD3B, Hspa5, Hspa8, Iah1, Iftap, Il6r, Immt, Isca2, Itih4, Ivd, Khk, Klf15, Klf9, Pnp, Kmo, Lamtor2, Laptm4b, Ldhal1, Ldhd, LOC120101643, Lrp1,
Lrpap1, Lurap1l, Lypla1, Macrod1, Manf, Map2k5, Masp2, Mdh2, Mgmt, Mrpl16, Mrpl32, Mrpl9, Mrps23, Mrps33, Mrps7, Msrb1, Mst1, Mtarc2, Mtch2, Mtx2, Naxd, Ndufa5, Ndufb11, Ndufs7, Nherf1,
Nit1, Nit2, Nme2, Nme6, Nnt, Nomo1, Nptxr, Nqo1, Nr0b2, Nr1h3, Nubp1, Nudt4, Olr1, Orm1, Ostf1, P4hb, Perp, Pfdn5, Pfkfb1, Pgcka1, Pitpnb, Plac8, Pmpca, Pon1, Ppa1,
Ppp1ca, Prdx1, Proc, Prph, Prxl2b, Psmb10, Psmb4, Psmd4, Psme1, Puf60, Pyroxd2, Rab11a, Rab17, Rab5if, Rarres2, Rbis, Rnd2, Rnf10, Rnf19a, Rnf217, Rnf5, Rpl10, Rpl29, Rpl32, Rpl35a,
Rpl6, Rps10, Rps11, Rps20, Rps5, Rpsa, S100a16, Sar1b, Scp2, Sdf2l1, Sdhb, Sec11c, Selenof, Selenoh, Selenop, Selenow, Serpina10, Serpina3n, Slc22a18, Slc25a10, Slpi, Smim14, Smpd1, Snw1, Srd5a1,
Stap2, Stat3, Stmp1, SULT1C1, Sult2a1, Tagln2, Taldo1, Tardbp, Tbca, Timm8a1, Tmem176a, Tmem205, Tmem256, Tmem53, Tnfrsf9, Tnfsf12, Trir, Tsc22d1, Tsen34, Tspan12, Txn1, Ugp2, Uqcc2, Uqcrc2, Uqcrh,
Urah, Vamp5, Vkorc1, Vps29, Vtn, Wfdc2, Yipf1, Yipf5, Zeb1

Down-regulated or lower (341):
Abcb11 Abcc2 Abi1 Acaa1b Acaa2 Acadm Acly Acox1 Acp2 Acsl1 Acsl4 Acy1 Adipor2 Adtrp Ahcy Aif1 Ak3 Akap17a Akr1a1 Akr1d1 Akr7a3 Alad Alb Amacr Ang
Anpep Apoa1 Apoc1 Arl1 Asic3 Tat Atp1b1 Atp5mc1 Atp5mc2 Atp5mc3 Atp6ap2 Azgp1 Banf1 Bcap31 Bet1 Bmal1 C1qbp C5h1orf210 Ca3 Ca5a Cavin3 Cbs Cd14 Cd74 Cdc42
Cdo1 Ces1e CES5 Cfi Chmp5 Chpt1 Chst10 Cib1 Cisd1 Clpx Cltc Cmbl Comt Copa Copb2 Cops4 Copz1 Cox5a Cox7b Cpb2 Csde1 Cth Ctsc Ctss Cxcl12
Cyb5a Cycs Cyp17a1 Cyp1a2 Cyp2a2 Cyp2c11 Cyp2e1 Cyp3a23-3a1 Cyp4f6 Cyp51 Dab2ip Ddx27 Decr1 Depp1 Dgat2 Dhrs1 Dhrs11 Dhtkd1 Dnaaf9 Dnajc3 Dnase1l3 Uox Dram2 Dstn Dusp11
Ebp Ebpl Ece1 Echs1 Eef2 Ehhadh Eif2s1 Eif4a1 Eif5b-ps1 Ephx1 Ephx2 Erp29 Esd F10 Fabp1 Fabp7 Fads1 Fads2 Fahd2a Fam120a Fam98a Fetub Fgb Ftcd G0s2
G6pc1 Gamt Gars1 Gbe1 Gckr Gclc Gda Ghdc Gjb1 Gjd2 Glod5 Glul Gnpnat1 Gsta2 Gstm1 Gstt3 Hadhb Hebp1 Hectd1 Hexa Hibadh Hmga2 Hmgcs1 Hnrnpf Hnrnpk
Hp Hsd17b2 Hsd3b7 Hspe1 Ibsp Icam1 Id2 Idi1 Inmt Insig2 Insyn1 Itih3 Kank1 Katnbl1 Kcna2 Kctd6 Kdelr2 Kynu Lactb2 Lamp1 Lamp2 Lamtor1 Larp4b Lcat Ldha
Lman1 LOC302085 Lrpprc Macroh2a1 Mal2 Mat1a Me1 Mfsd2a Mgst1 Mif Mpc1 Mrpl43 Mrps5 Msmo1 Mtarc1 Napa Ndufa3 Ndufaf8 Ndufb10 Ndufb5 Ndufv2 Nedd4 Nfe2l2 Nlgn2 Nme1
Nob1 Npm1 Nsdhl Osgin1 Otc Pacc1 Pah Pbld1 Pck1 Pdia4 Pdia5 Pemt Pex5 Pgam1 Pgap6 Pgrmc1 Pgrmc2 Phb2 Phlda3 Pigr Plg Plpp3 Pmvk Pnrc1 Popdc2
Ppif Ppp1r3c Ppp2r1b Prodh2 Psma5 Psmb3 Psmb7 Psmc1 Psmc4 Psmd2 Psme4 Psmg1 Pts Pxmp2 Pxmp4 Rack1 Raly Rbbp7 Rcbtb2 Rdh5 Reep6 Retsat RGD1309362 RGD1561181 RGD1565157
Rida Rmnd5a Rnase4 Rnf130 Rpl10a Rpl12 Rpl23 Rpl39 Rps15 Rps17 Rps19 Rps6 Rps8 Rrp7a RT1-Da Rtcb Samm50 Sc5d Scarb1 Sdcbp Secisbp2l Selenbp1 Sephs2 Serp1 Serpina11
Serpina3c Serpina3m Serpind1 Sert1 Shmt2 Sigmar1 Slc10a1 Slc16a1 Slc19a2 Slc25a25 Slc25a3 Slc25a30 Slc27a2 Slc2a2 Slc38a3 Slco2b1 Smad5 Snrnp25 Snrpel1 Snx3 Sorbs2 Sparc Spcs3 Spp2 Sptbn1
Srsf5 St3gal6 Stac3 Stard10 Sult1a1 Sult1e1 Sumo3 Swi5 Tacr1 Tars1 Tcp1 Timm10 Tm4sf4 Tm9sf2 Tmbim6 Tmed9 Tmem147 Tmem14c Tmem150a Tmem97 Tmt1a Tpt1 Tram1 Trappc13 Trim5
Tsku Tspan31 Tst Tuba1b Txnip Tyrobp Ugdh Ugt2b15 Upb1 Vdac2 Vmp1 Vps51 Vrk3 Xylb Ythdf3 Zfp36l1
